Set: BRD-A93236127_-666_HT29_6.0_h_10.0_um
Species: Homo sapiens
Database: Harmonizome dataset LINCS L1000 CMAP Signatures of Differentially Expressed Genes for Small Molecules
Set type: small molecule perturbation
Association: gene-small molecule associations by differential expression of gene following small molecule perturbation
Measurement: gene expression by L1000 assay

Increased expression (131):
- KDM5B (lysine demethylase 5B)
- DHCR7 (7-dehydrocholesterol reductase)
- ISG20 (interferon stimulated exonuclease gene 20)
- ARF4 (ARF GTPase 4)
- NR4A3 (nuclear receptor subfamily 4 group A member 3)
- APLP2 (amyloid beta precursor like protein 2)
- CD55 (CD55 molecule (Cromer blood group))
- TSC22D2 (TSC22 domain family member 2)
- IDI1 (isopentenyl-diphosphate delta isomerase 1)
- DUSP1 (dual specificity phosphatase 1)
- EPCAM (epithelial cell adhesion molecule)
- IGF2BP3 (insulin like growth factor 2 mRNA binding protein 3)
- ZFP36 (ZFP36 zinc finger CCCH-type)
- STK17B (serine/threonine kinase 17b)
- SERPINB2 (serpin family B member 2)
- ACSL3 (acyl-CoA synthetase long chain family member 3)
- MAFF (MAF bZIP transcription factor F)
- FNDC3B (fibronectin type III domain containing 3B)
- CORO1C (coronin 1C)
- PMAIP1 (phorbol-12-myristate-13-acetate-induced protein 1)
- ATF3 (activating transcription factor 3)
- JUN (Jun proto-oncogene, AP-1 transcription factor subunit)
- ALG13 (ALG13 UDP-N-acetylglucosaminyltransferase subunit)
- IL6 (interleukin 6)
- ATP2B1 (ATPase plasma membrane Ca2+ transporting 1)
- EMP1 (epithelial membrane protein 1)
- PTX3 (pentraxin 3)
- HES1 (hes family bHLH transcription factor 1)
- ETS2 (ETS proto-oncogene 2, transcription factor)
- C3orf52 (chromosome 3 open reading frame 52)
- STX12 (syntaxin 12)
- RASA1 (RAS p21 protein activator 1)
- SAT1 (spermidine/spermine N1-acetyltransferase 1)
- DUSP6 (dual specificity phosphatase 6)
- RNF114 (ring finger protein 114)
- VEGFA (vascular endothelial growth factor A)
- ADM (adrenomedullin)
- EGR1 (early growth response 1)
- PTGS2 (prostaglandin-endoperoxide synthase 2)
- NR4A1 (nuclear receptor subfamily 4 group A member 1)
- FOS (Fos proto-oncogene, AP-1 transcription factor subunit)
- SPTLC2 (serine palmitoyltransferase long chain base subunit 2)
- EMP3 (epithelial membrane protein 3 (MAM blood group))
- IL1R2 (interleukin 1 receptor type 2)
- PTPN12 (protein tyrosine phosphatase non-receptor type 12)
- YRDC (yrdC N6-threonylcarbamoyltransferase domain containing)
- NPC1 (NPC intracellular cholesterol transporter 1)
- JUND (JunD proto-oncogene, AP-1 transcription factor subunit)
- JMJD6 (jumonji domain containing 6, arginine demethylase and lysine hydroxylase)
- RIOK3 (RIO kinase 3)
- IL6ST (interleukin 6 cytokine family signal transducer)
- FOXD1 (forkhead box D1)
- HSPA13 (heat shock protein family A (Hsp70) member 13)
- CDKN1A (cyclin dependent kinase inhibitor 1A)
- CHMP1B (charged multivesicular body protein 1B)
- SMAD3 (SMAD family member 3)
- GPRC5A (G protein-coupled receptor class C group 5 member A)
- SPAG9 (sperm associated antigen 9)
- DNMBP (dynamin binding protein)
- GADD45A (growth arrest and DNA damage inducible alpha)
- INHBA (inhibin subunit beta A)
- GSTM3 (glutathione S-transferase mu 3)
- MSX1 (msh homeobox 1)
- ARFIP2 (ARF interacting protein 2)
- DYNLT1 (dynein light chain Tctex-type 1)
- MAP1LC3B (microtubule associated protein 1 light chain 3 beta)
- TAF1D (TATA-box binding protein associated factor, RNA polymerase I subunit D)
- EGFR (epidermal growth factor receptor)
- TRIB1 (tribbles pseudokinase 1)
- NUP58 (nucleoporin 58)
- WEE1 (WEE1 G2 checkpoint kinase)
- F2RL1 (F2R like trypsin receptor 1)
- FOSB (FosB proto-oncogene, AP-1 transcription factor subunit)
- PER1 (period circadian regulator 1)
- TIPARP (TCDD inducible poly(ADP-ribose) polymerase)
- UBE2A (ubiquitin conjugating enzyme E2 A)
- SLC2A3 (solute carrier family 2 member 3)
- NT5E (5'-nucleotidase ecto)
- KLF6 (KLF transcription factor 6)
- CLTB (clathrin light chain B)
- THBS1 (thrombospondin 1)
- MIR22HG (MIR22 host gene)
- SLC19A2 (solute carrier family 19 member 2)
- CD59 (CD59 molecule (CD59 blood group))
- MCL1 (MCL1 apoptosis regulator, BCL2 family member)
- CYP51A1 (cytochrome P450 family 51 subfamily A member 1)
- PHLDA1 (pleckstrin homology like domain family A member 1)
- CST6 (cystatin E/M)
- WSB1 (WD repeat and SOCS box containing 1)
- INPP1 (inositol polyphosphate-1-phosphatase)
- EREG (epiregulin)
- FOSL1 (FOS like 1, AP-1 transcription factor subunit)
- KLF2 (KLF transcription factor 2)
- CTNNAL1 (catenin alpha like 1)
- AREG (amphiregulin)
- SFRP1 (secreted frizzled related protein 1)
- TRH (thyrotropin releasing hormone)
- EGR3 (early growth response 3)
- IER2 (immediate early response 2)
- ZNF165 (zinc finger protein 165)
- PPP1R15A (protein phosphatase 1 regulatory subunit 15A)
- CAB39 (calcium binding protein 39)
- ETNK1 (ethanolamine kinase 1)
- IER3 (immediate early response 3)
- ADAMTS1 (ADAM metallopeptidase with thrombospondin type 1 motif 1)
- ARPP19 (cAMP regulated phosphoprotein 19)
- BTG3 (BTG anti-proliferation factor 3)
- EZR (ezrin)
- APOLD1 (apolipoprotein L domain containing 1)
- RAB22A (RAB22A, member RAS oncogene family)
- SOX4 (SRY-box transcription factor 4)
- KLF10 (KLF transcription factor 10)
- TUFT1 (tuftelin 1)
- CXCL8 (C-X-C motif chemokine ligand 8)
- CCN1 (cellular communication network factor 1)
- UFM1 (ubiquitin fold modifier 1)
- TENT5A (terminal nucleotidyltransferase 5A)
- JUNB (JunB proto-oncogene, AP-1 transcription factor subunit)
- HMGCR (3-hydroxy-3-methylglutaryl-CoA reductase)
- LDLR (low density lipoprotein receptor)
- TACSTD2 (tumor associated calcium signal transducer 2)
- RGS2 (regulator of G protein signaling 2)
- INSIG1 (insulin induced gene 1)
- MSMO1 (methylsterol monooxygenase 1)
- HBEGF (heparin binding EGF like growth factor)
- NR4A2 (nuclear receptor subfamily 4 group A member 2)
- DUSP5 (dual specificity phosphatase 5)
- DDIT3 (DNA damage inducible transcript 3)
- 1060P11.3
- PTP4A1 (protein tyrosine phosphatase 4A1)
- CCNL1 (cyclin L1)

Decreased expression (66):
- PRUNE2 (prune homolog 2 with BCH domain)
- TLE1 (TLE family member 1, transcriptional corepressor)
- PCSK1 (proprotein convertase subtilisin/kexin type 1)
- CPE (carboxypeptidase E)
- C3 (complement C3)
- NEFH (neurofilament heavy chain)
- TNFSF13 (TNF superfamily member 13)
- FMO2 (flavin containing dimethylaniline monoxygenase 2)
- TCFL5 (transcription factor like 5)
- FSTL1 (follistatin like 1)
- CHRDL1 (chordin like 1)
- MSLN (mesothelin)
- COG2 (component of oligomeric golgi complex 2)
- TSPAN12 (tetraspanin 12)
- NUP62 (nucleoporin 62)
- PLK1 (polo like kinase 1)
- HSPA8 (heat shock protein family A (Hsp70) member 8)
- AKR1C2 (aldo-keto reductase family 1 member C2)
- SLC37A4 (solute carrier family 37 member 4)
- TRIM14 (tripartite motif containing 14)
- IGKV1-5 (immunoglobulin kappa variable 1-5)
- ALOX5 (arachidonate 5-lipoxygenase)
- TBC1D31 (TBC1 domain family member 31)
- CFB (complement factor B)
- A2M (alpha-2-macroglobulin)
- IGL (immunoglobulin lambda locus)
- DPYSL2 (dihydropyrimidinase like 2)
- HSPA1A (heat shock protein family A (Hsp70) member 1A)
- NEFL (neurofilament light chain)
- CEP15 (centrosomal protein 15)
- CYP4B1 (cytochrome P450 family 4 subfamily B member 1)
- CEBPA (CCAAT enhancer binding protein alpha)
- BPIFA1 (BPI fold containing family A member 1)
- ERBB2 (erb-b2 receptor tyrosine kinase 2)
- DPYSL3 (dihydropyrimidinase like 3)
- CSK (C-terminal Src kinase)
- ST6GAL1 (ST6 beta-galactoside alpha-2,6-sialyltransferase 1)
- CHGB (chromogranin B)
- IGHM (immunoglobulin heavy constant mu)
- CP (ceruloplasmin)
- DIXDC1 (DIX domain containing 1)
- TP53 (tumor protein p53)
- B3GNT1
- CRYAB (crystallin alpha B)
- RAP2A (RAP2A, member of RAS oncogene family)
- PLXND1 (plexin D1)
- CX3CR1 (C-X3-C motif chemokine receptor 1)
- ASS1 (argininosuccinate synthase 1)
- CTBP1 (C-terminal binding protein 1)
- RARRES2 (retinoic acid receptor responder 2)
- STEAP3 (STEAP3 metalloreductase)
- GTF3A (general transcription factor IIIA)
- TMEM176B (transmembrane protein 176B)
- ITGB1BP1 (integrin subunit beta 1 binding protein 1)
- NDC80 (NDC80 kinetochore complex component)
- PDXK (pyridoxal kinase)
- LPL (lipoprotein lipase)
- NNMT (nicotinamide N-methyltransferase)
- TSEN2 (tRNA splicing endonuclease subunit 2)
- CDKN2C (cyclin dependent kinase inhibitor 2C)
- ANXA4 (annexin A4)
- BEX3 (brain expressed X-linked 3)
- TUBB (tubulin beta class I)
- JADE2 (jade family PHD finger 2)
- OBSL1 (obscurin like cytoskeletal adaptor 1)
- NPTX2 (neuronal pentraxin 2)
